# AA-57-FZ47_10uM

Organism: Homo sapiens
Source: Harmonizome dataset NIBR DRUG-seq U2OS MoA Box Gene Expression Profiles
Set type: drug perturbation
Association: gene-drug perturbation associations by differential expression of gene following drug perturbation
Measurement: gene expression by RNA-seq

Dose=10uM, (4-(Cyclopentylamino)-2-(methylthio)pyrimidin-5-yl)methanol, CDK Inhibitors targeting CCND2, CCND3 (Novartis, 10752510)

Increased expression (158):
RPS21, RPS17, UQCRQ, RPS29, RPL27A, RPS16, POLR2L, TMSB10, RPS12, RPLP1, RPL34, RPLP2, RPS23, UBA52, RPL27, UQCR11, UQCR10, RPL35, TMEM258, RPS10, RPS27A, ZNHIT1, RPS11, FAU, ZNF90,
RPL36, TMEM256, DDTL, RPS27, COX7A2, RPL37, RPS15, ELOB, NDUFA2, COX6B1, RPL30, RPS3, ATOX1, PSMB1, ATP5F1E, RPL38, NAA38, RPL18, RPS13, RPS24, PFDN5, SSR4, RPL39, RPS19, ATP5MC1,
NDUFA11, RPL31, MRPL14, UBC, RNF181, UBL5, RPL23A, ATP5MF, RPS3A, ROMO1, RPLP0, PPIA, RSL24D1, VPS28, NDUFA9, RPS18, NDUFA3, OST4, UFM1, RPS5, SF3B5, POLR2G, RPS9, LAMTOR4, RPL19,
RPL13A, COX5B, PRDX5, COX8A, NDUFB2, COX6C, RPL28, RPS20, RPL18A, APOBEC3B, RPL7, NDUFB4, MRPL52, RPS28, RPS27L, DISP3, UBB, TOMM7, ATP6V0B, NDUFC2, C12orf57, RPS4X, CCT2, DYNLL1, MYL12B,
STMN1, HINT1, UXT, TMEM219, COXFA4, SKP1, RPL22, ANXA2, ANAPC11, NPC2, PHPT1, NDUFB1, RPL10A, BOLA2B, RPL6, RPL26, FES, MRPL41, TMA7, COX6A1, CD63, ATP5MC3, MRPS21, IFI27L2, GSTO1,
COX14, SNU13, RBM8A, CALM2, RPS26, NDUFS5, NDUFB11, RPL12, SLC25A3, RPL9, CCNB1, NME1, CHURC1-FNTB, S100A2, SOD1, SNRPD2, TXNDC17, DPM3, PSMA2, RPL41, HDAC5, RPS8, CXXC1, CCT4, LAGE3,
MRPL40, COPS9, DCTN3, VMA21, ANGPTL4, NDUFA6, RPL36AL, C5orf46

Decreased expression (103):
PPDPF, MYL6, NFKBIA, LRRC37B, RBPJ, UBAP2, PMEPA1, TMUB1, TARDBP, ACTN4, FSCN1, CABIN1, RXYLT1, ATXN2, PKM, SF3B6, DAND5, MARCKSL1, KRT81, FLNC, ELAC2, TLN1, TACC1, TXNDC11, SPOP,
NUTF2, PRPF19, URB1, FGD1, SGTA, CARM1, ABCF2, VARS2, KCTD5, TK1, ZYX, ARFGAP1, STRN4, EIF3B, ARF1, AK8, EI24, CHRNB1, FAM32A, HRNR, RABGAP1, PRR11, RDH11, CNN2, SPG21,
RRP12, SRMS, MOCS3, GPAT4, RBFOX2, STIP1, UBL4A, PPM1G, YBX3, CMTM3, MRGBP, GNL1, PSMF1, PEA15, UBALD1, SLC1A5, TOMM40, STYXL1, PTBP1, CCDC102A, DISP2, C1orf216, TOR1B, EIF4G1, IMPDH1,
NISCH, TAGLN2, GRINA, ARHGDIA, HDLBP, TUBB6, CHD4, C8orf33, SLC35F2, LASP1, DNAJC7, IGF1R, HM13, TTYH3, ZNF740, CCDC137, ATP6V0C, RPL4, SIRT2, ITGA3, ABCD1, GSK3A, TRMU, RALY, KPNB1,
SLC25A39, CTU2, RANGAP1

Link: https://pubchem.ncbi.nlm.nih.gov/compound/10752510
